# Apocynin

Organism: Homo sapiens
Source: Enrichr library LINCS L1000 Chem Pert Consensus Sigs
Set type: genes differentially expressed after treatment with a drug or compound
Resource: https://maayanlab.cloud/sigcom-lincs/#/Download

Up-regulated or higher (247):
NUDT11, SLC12A2, MRPL13, MRPL19, HOXC6, SCUBE2, DCPH1, HELLS, SDC2, LPL, C2CD5, PTGDS, COL14A1, RIN2, TMEM267, DPT, FGB, RABGGTB, ADCY9, CDKN3, CCNG2, FUT1, WASL, ZNF611, SMC1A,
REEP1, BMPR1A, TRAPPC13, MSANTD2, ESR1, FOXD1, DUSP7, CADM1, IFI6, SPON1, EDRF1, PBK, AP5M1, CALHM2, PLXND1, FBXW12, IL1R1, HAPLN1, MTRR, CTSK, FRZB, DUSP11, PTPN13, SPON2, ZNF721,
SKP2, PDE10A, NXN, PHACTR2, HIC2, NOTCH2NLA, BCAR3, C7, COMP, MRPS30, ELF4, WWP1, CXCR5, SCAF4, MRPS28, PRR11, GC, LAMP5, ELAC2, NPY1R, FBLN2, SUV39H1, NAT1, KAT2B, LAP3,
MAP4K5, LY6E, ADIRF, PLXNA2, RUFY3, LAMA5, RAB8A, TMCC1, DDX39A, USP6NL, IGF1R, MMP2, ENPP1, GPER1, FGL1, SLBP, ATP8B1, FAM53B, TYMS, FASTKD3, RGS13, CDC45, CCNB1, MRPL12, GAS1,
TENT4A, CRIP2, HAUS3, SPOCK1, ZNF160, TMEM70, COL2A1, NPTX2, CDH11, RGS3, APOD, ZHX2, KPNA2, PAFAH1B1, EIF1AX, ABCD3, TGFBI, SNX7, MN1, SNAI2, NECTIN3, BGN, HOXB6, HSPB8, SPP1,
PCDH17, LPCAT1, LAMA4, DLD, SIKE1, TSPAN13, SLIT2, SLC20A1, DNAJA3, MMP9, PPP1R13B, ZBTB20, PGAM1, HOXC10, RBM34, POLE2, C1QA, HAUS2, TRIM8, GREM1, COL16A1, AEBP1, SLC38A1, CLIC5, SASH1,
MFAP4, HSPA8, CDK13, ATG3, SLC30A1, PAXIP1, PAX5, FOXF1, CNPY3, RGS5, SOBP, SCG5, POLR3K, RTN2, FABP5, KLK11, NOTCH1, CCL19, SLC26A2, PCLAF, NCAPD3, LGALS3BP, TRPS1, PTS, UPK3B,
DOCK4, EPHB3, TMEM100, DLC1, ISG15, NNMT, SPINK1, NRCAM, PFDN4, ITIH5, RAPGEF5, SFRP4, NFATC3, MEIS2, SDF2L1, LAMB1, RNF115, PLCXD1, ASPN, AMIGO2, MYBL1, PAPSS2, BAG2, CREB1, MSLN,
GRK5, IRS1, PUDP, ELN, CDC20, COL6A2, EEF1A2, SLC24A3, CXCL2, PLEKHM1, TIMM9, UCP2, TIMP1, EVA1B, DPP4, CRK, HOXB2, AGPAT5, PTGER3, TAF9, LBP, ARHGAP29, PRRC2C, ADGRG2, SCRG1,
IFI27, PHTF2, BCAM, REX1BD, FKBP14, BHMT2, EFR3A, EXT1, CDKN2A, CP, DDX3X, ISOC1, DESI2, MID1, EPHA3, SERINC5, THAP11, PTGIS, RAMP1, MGAT2, LRRC41, SLC35D1

Down-regulated or lower (246):
RNASE2, CAVIN2, TMEM268, FCN1, DDIT4, MSMO1, PIP5K1B, BAMBI, SET, FAM171A1, LCN2, CDH1, PLAC8, S100A7, DHDDS, SLC22A4, DHRS11, BBOX1, OLFM4, VCL, ACE2, HSD11B2, CXADR, S100A9, CYP4B1,
DHCR7, DIRAS3, TNIP1, PGAP3, MPP1, CCNB1IP1, CLTB, FABP7, EPCAM, EIF1AY, MEF2C, TP63, CADPS2, CRISP3, SLC26A3, CLCA1, CD59, RCN1, PHYH, PAN2, NIPSNAP1, FLI1, PDZK1IP1, SLC5A6, EDF1,
ATF3, CEACAM1, ZMYND8, TOX3, BTN3A2, NELL2, TSPO, ALAD, FABP1, AKR1B10, SCPEP1, PADI2, CES2, ADAT1, TACSTD2, ZNF266, CD74, ALDH1A1, CETN2, TADA3, LTA4H, MSRB2, TAL1, SFRP1, DHTKD1,
HLA-B, PRG2, RCAN1, PI3, ACP6, SORBS2, SPINK5, CYFIP1, PTX3, FOSL1, ARHGAP26, HACD1, CLCA2, DRC9, IL2RG, FCGBP, KRT81, BIN2, MS4A3, COG7, DCTD, TLR4, YWHAZ, MAL, ANO10,
TYR, RNF167, NEBL, FOLR1, TYRP1, SULT1A1, MYLK, SORT1, MMP8, VNN1, GCA, S100A8, RARRES1, HLA-DQA1, RGS1, PPOX, CYBB, FERMT1, CTSH, SPARC, KRT7, TUBB2A, AKT3, TCEAL4, ICA1,
GALNT3, PDK4, KIF2C, ITGA3, HSPA6, CAPN3, HBD, KRT15, EIF4B, LTF, CKAP4, CSTA, UCHL1, KIF5C, HMGCL, CXCL8, MLF1, TPK1, CEACAM6, PGD, MYCL, ADD3, CLDN8, LCP2, PMEL,
CSGALNACT1, PDE4B, FOXN3, NQO2, PIK3C3, KRT5, LY6D, TSPAN8, DEFB1, TFF1, NAV2, BCAS3, PHACTR4, SIRT3, SELL, GPD1L, PLBD1, UBL5, S100A12, TNIK, ANXA3, YPEL5, ABLIM1, SERPINB10, SPRR1B,
FOXG1, DAXX, DLK1, TSC22D3, CEACAM8, RFC2, MNDA, CST7, KRT6A, ABCG2, CLCN3, SOX9, CLCA4, MGAM, CMPK1, OARD1, CAPG, ELANE, SERPINB6, ME2, IRF6, TNFAIP3, KYNU, PCYOX1L, FUCA1,
RPS4Y1, CTSS, FLOT1, CYBRD1, MPO, MMP12, SLC4A1, BTN3A3, PER1, CHL1, TCN1, BTN3A1, BPI, APOC2, NPC2, SLC67A1, ID4, PRTN3, RAB38, AK4, MAFF, GNAI1, PLAT, CDH3, RTN3,
APOBEC3B, ANXA6, ADA2, TMEM45A, CASP10, PADI4, ATRAID, TNFSF10, HLA-F, CAPNS1, LY75, CDKN1A, KIF1B, ARHGAP32, P4HA2, EIF3F, CLC, KRT6B, PDK1, SPINT2, DEFA4
